Organism: Homo sapiens
Source: Harmonizome dataset Tahoe Therapeutics Tahoe 100M Perturbation Atlas
Set type: drug perturbation
Association: gene-drug perturbation associations by differential expression of gene following drug perturbation
Measurement: gene expression by RNA-seq

Increased expression (100):
- FN1 (fibronectin 1)
- HSP90AB1 (heat shock protein 90 alpha family class B member 1)
- FNDC3B (fibronectin type III domain containing 3B)
- MYH9 (myosin heavy chain 9)
- CTNNB1 (catenin beta 1)
- NDRG1 (N-myc downstream regulated 1)
- PCBP2 (poly(rC) binding protein 2)
- GRB10 (growth factor receptor bound protein 10)
- PLEC (plectin)
- MSN (moesin)
- NPM1 (nucleophosmin 1)
- TPM3 (tropomyosin 3)
- SLC5A3 (solute carrier family 5 member 3)
- RPL3 (ribosomal protein L3)
- HSPA8 (heat shock protein family A (Hsp70) member 8)
- EEF2 (eukaryotic translation elongation factor 2)
- NAMPT (nicotinamide phosphoribosyltransferase)
- RPS18 (ribosomal protein S18)
- FXR1 (FMR1 autosomal homolog 1)
- DSPP (dentin sialophosphoprotein)
- HNRNPDL (heterogeneous nuclear ribonucleoprotein D like)
- CALR (calreticulin)
- FHIT (fragile histidine triad diadenosine triphosphatase)
- SLC2A1 (solute carrier family 2 member 1)
- HNRNPA1 (heterogeneous nuclear ribonucleoprotein A1)
- EIF4G2 (eukaryotic translation initiation factor 4 gamma 2)
- PPP1R15A (protein phosphatase 1 regulatory subunit 15A)
- UBA6 (ubiquitin like modifier activating enzyme 6)
- HIF1A (hypoxia inducible factor 1 subunit alpha)
- SEMA3B (semaphorin 3B)
- APP (amyloid beta precursor protein)
- PTK2 (protein tyrosine kinase 2)
- MAP4K4 (mitogen-activated protein kinase kinase kinase kinase 4)
- RYBP (RING1 and YY1 binding protein)
- ADAR (adenosine deaminase RNA specific)
- SSBP2 (single stranded DNA binding protein 2)
- IRF6 (interferon regulatory factor 6)
- FAM13A (family with sequence similarity 13 member A)
- G0S2 (G0/G1 switch 2)
- EEF1A1 (eukaryotic translation elongation factor 1 alpha 1)
- ERO1A (endoplasmic reticulum oxidoreductase 1 alpha)
- SPTBN1 (spectrin beta, non-erythrocytic 1)
- CCNL1 (cyclin L1)
- PTP4A2 (protein tyrosine phosphatase 4A2)
- CTNNA1 (catenin alpha 1)
- ICAM1 (intercellular adhesion molecule 1)
- CORO1C (coronin 1C)
- TBL1XR1 (TBL1X/Y related 1)
- TRIO (trio Rho guanine nucleotide exchange factor)
- ATP13A3 (ATPase 13A3)
- B4GALT5 (beta-1,4-galactosyltransferase 5)
- CCNY (cyclin Y)
- TNIP1 (TNFAIP3 interacting protein 1)
- ANXA5 (annexin A5)
- LAMC2 (laminin subunit gamma 2)
- SOD2 (superoxide dismutase 2)
- PPARD (peroxisome proliferator activated receptor delta)
- SCD (stearoyl-CoA desaturase)
- NRIP1 (nuclear receptor interacting protein 1)
- PARP12 (poly(ADP-ribose) polymerase family member 12)
- TSPAN15 (tetraspanin 15)
- HUWE1 (HECT, UBA and WWE domain containing E3 ubiquitin protein ligase 1)
- SMAD3 (SMAD family member 3)
- PDIA6 (protein disulfide isomerase family A member 6)
- TRA2B (transformer 2 beta homolog)
- SLC34A2 (solute carrier family 34 member 2)
- ERRFI1 (ERBB receptor feedback inhibitor 1)
- NUP58 (nucleoporin 58)
- FERMT2 (FERM domain containing kindlin 2)
- HPCAL1 (hippocalcin like 1)
- ZMIZ1 (zinc finger MIZ-type containing 1)
- KHDRBS3 (KH RNA binding domain containing, signal transduction associated 3)
- ZFP36L1 (ZFP36 like 1 zinc finger CCCH-type)
- CPNE8 (copine 8)
- HMGA1 (high mobility group AT-hook 1)
- ITGB1 (integrin subunit beta 1)
- RNF145 (ring finger protein 145)
- PDIA4 (protein disulfide isomerase family A member 4)
- VEGFA (vascular endothelial growth factor A)
- AHDC1 (AT-hook DNA binding motif containing 1)
- EPS8 (EGFR pathway substrate 8, signaling adaptor)
- RAD23B (RAD23 nucleotide excision repair protein B)
- PAPOLA (poly(A) polymerase alpha)
- ARRDC3 (arrestin domain containing 3)
- ABI1 (abl interactor 1)
- BIRC3 (baculoviral IAP repeat containing 3)
- UBE2E1 (ubiquitin conjugating enzyme E2 E1)
- DHX15 (DEAH-box helicase 15)
- AHNAK (AHNAK nucleoprotein)
- LRRC1 (leucine rich repeat containing 1)
- SMG7 (SMG7 nonsense mediated mRNA decay factor)
- CD109 (CD109 molecule)
- PTPRJ (protein tyrosine phosphatase receptor type J)
- MIER1 (MIER1 transcriptional regulator)
- PGK1 (phosphoglycerate kinase 1)
- MYO5B (myosin VB)
- UGCG (UDP-glucose ceramide glucosyltransferase)
- DSCAM (DS cell adhesion molecule)
- MBOAT2 (membrane bound glycerophospholipid O-acyltransferase 2)
- ACSL3 (acyl-CoA synthetase long chain family member 3)

Decreased expression (100):
- GAPDH (glyceraldehyde-3-phosphate dehydrogenase)
- FTL (ferritin light chain)
- ACTG1 (actin gamma 1)
- TMSB10 (thymosin beta 10)
- PTMA (prothymosin alpha)
- ALCAM (activated leukocyte cell adhesion molecule)
- RPLP1 (ribosomal protein lateral stalk subunit P1)
- RPL35A (ribosomal protein L35a)
- TPT1 (tumor protein, translationally-controlled 1)
- EIF1 (eukaryotic translation initiation factor 1)
- TM4SF1 (transmembrane 4 L six family member 1)
- S100A6 (S100 calcium binding protein A6)
- PABPC1 (poly(A) binding protein cytoplasmic 1)
- RPL34 (ribosomal protein L34)
- RPL8 (ribosomal protein L8)
- RPS8 (ribosomal protein S8)
- RPS19 (ribosomal protein S19)
- TMSB4X (thymosin beta 4 X-linked)
- RPS6 (ribosomal protein S6)
- S100A10 (S100 calcium binding protein A10)
- SLC38A1 (solute carrier family 38 member 1)
- CSTB (cystatin B)
- ISG15 (ISG15 ubiquitin like modifier)
- RAB7A (RAB7A, member RAS oncogene family)
- LMO7 (LIM domain 7)
- IFI27 (interferon alpha inducible protein 27)
- FBXO32 (F-box protein 32)
- IFITM3 (interferon induced transmembrane protein 3)
- IGFBP3 (insulin like growth factor binding protein 3)
- GOLGA4 (golgin A4)
- NPEPPS (aminopeptidase puromycin sensitive)
- CCND1 (cyclin D1)
- MT2A (metallothionein 2A)
- TPM4 (tropomyosin 4)
- VIM (vimentin)
- RPL19 (ribosomal protein L19)
- RPL37A (ribosomal protein L37a)
- RPL30 (ribosomal protein L30)
- RBM25 (RNA binding motif protein 25)
- RPLP2 (ribosomal protein lateral stalk subunit P2)
- HSPA5 (heat shock protein family A (Hsp70) member 5)
- RPS29 (ribosomal protein S29)
- SOX4 (SRY-box transcription factor 4)
- ZSWIM6 (zinc finger SWIM-type containing 6)
- IFITM1 (interferon induced transmembrane protein 1)
- ANXA2 (annexin A2)
- KRT7 (keratin 7)
- RPL28 (ribosomal protein L28)
- RPS3 (ribosomal protein S3)
- RPL32 (ribosomal protein L32)
- GNAS (GNAS complex locus)
- EPCAM (epithelial cell adhesion molecule)
- LMNA (lamin A/C)
- ITGA2 (integrin subunit alpha 2)
- MXD1 (MAX dimerization protein 1)
- S100A9 (S100 calcium binding protein A9)
- IFI6 (interferon alpha inducible protein 6)
- ABL2 (ABL proto-oncogene 2, non-receptor tyrosine kinase)
- RPL37 (ribosomal protein L37)
- RPS27 (ribosomal protein S27)
- KMT2E (lysine methyltransferase 2E (inactive))
- RPS14 (ribosomal protein S14)
- RPL23 (ribosomal protein L23)
- RACK1 (receptor for activated C kinase 1)
- CALM1 (calmodulin 1)
- CD55 (CD55 molecule (Cromer blood group))
- JMJD1C (jumonji domain containing 1C)
- RPS13 (ribosomal protein S13)
- YWHAZ (tyrosine 3-monooxygenase/tryptophan 5-monooxygenase activation protein zeta)
- CCNI (cyclin I)
- LOC112694756 (uncharaterized LOC112694756)
- BASP1 (brain abundant membrane attached signal protein 1)
- ACBD3 (acyl-CoA binding domain containing 3)
- RPL27A (ribosomal protein L27a)
- NIPBL (NIPBL cohesin loading factor)
- UQCRB (ubiquinol-cytochrome c reductase binding protein)
- ARID4B (AT-rich interaction domain 4B)
- RPLP0 (ribosomal protein lateral stalk subunit P0)
- RPL36 (ribosomal protein L36)
- TMEM263 (transmembrane protein 263)
- RAB11FIP1 (RAB11 family interacting protein 1)
- RPS21 (ribosomal protein S21)
- ASH1L (ASH1 like histone lysine methyltransferase)
- CALM2 (calmodulin 2)
- DEK (DEK proto-oncogene)
- RPS27A (ribosomal protein S27a)
- TMEM165 (transmembrane protein 165)
- NUCKS1 (nuclear casein kinase and cyclin dependent kinase substrate 1)
- RPL11 (ribosomal protein L11)
- NPC2 (NPC intracellular cholesterol transporter 2)
- PLAU (plasminogen activator, urokinase)
- RPS5 (ribosomal protein S5)
- ARIH1 (ariadne RBR E3 ubiquitin protein ligase 1)
- RPS24 (ribosomal protein S24)
- TPI1 (triosephosphate isomerase 1)
- RPL12 (ribosomal protein L12)
- KPNB1 (karyopherin subunit beta 1)
- CD2AP (CD2 associated protein)
- PPDPF (pancreatic progenitor cell differentiation and proliferation factor)
- SH3KBP1 (SH3 domain containing kinase binding protein 1)

Gene set: Dapagliflozin ((2S)-1,2-propanediol, hydrate)_NCI-H2347
Dapagliflozin ((2S)-1,2-propanediol, hydrate) perturbation in NCI-H2347 cell line (Tahoe Therapeutics)
